Organism: Homo sapiens
Source: Enrichr library HDSigDB Human 2021
Set type: gene signatures collected for Huntington's disease research
Resource: https://www.hdinhd.org/

Genes (10):
CAMK4, CDK19, ETNPPL, GRM4, HTT, KMT2D, NAB2, NKRF, TCERG1, TUT7

Gene list: Differentially Expressed Proteins In Cerebellum Of 6 Mon HD Q175 Mice Vs Q20 PXD005526
